Organism: Rattus norvegicus
Source: Enrichr library DrugMatrix
Set type: genes differentially expressed in rat or human cells and tissues after a compound
Resource: https://ntp.niehs.nih.gov/drugmatrix/

Up-regulated or higher (316):
Aadat, Abat, Abcb6, Acaa1b, Acat1, Acox1, Acsl4, Acss2, Adam15, Adh1c, Adipor2, Adora3, Ahcy, Ak4, Akr1b15, Akr7a3, Ankrd13c, Apoo, Araf, Arl1, Atp1b3, Atp2b1, Atp5f1a, Atp5f1d, Baat,
Bach1, Banf1, Bkgd, Bsg, Calb1, Capn15, Ccl20, Ccng1, Cdc42, Cdip1, Cdkn1a, Ces1e, Chchd3, Chd1l, Chst10, Cipc, Clcn1, Cldn3, Cldn7, Comt, Cops2, Cox7b, Crat, Crb3, Creg1,
Creld2, Crem, Cryab, Csad, Csde1, Csrp1, Cth, Ctsd, Ctss, Cxcl10, Cxcl11, Cyb5b, Cyp2e1, Cyp4a8, Dab2ip, Dcxr, Ddit4l, Decr1, Defb1, Dnajb9, Dnajc15, Dnpep, Dusp7, Echdc2, Echs1,
Eci3, Ednrb, Eef1b2, Eef1g, Efr3a, Ehhadh, Eif4a1, Eif4e, Eif5, Ephx1, Ephx2, Esd, Etf1, Etfb, Etnk1, Fads1, Fam20c, Fhl1, Fkbp5, Fmo3, Fxyd2, Gadd45a, Gc, Gda, Gdi2,
Gldc, Glod5, Glul, Gnmt, Gnpnat1, Gpx3, Gramd1b, Grem1, Gsta2, Gstm1, Gsta3, Gstp1, Gstt3, H1f0, Hadh, Hbp1, Herpud1, Hibadh, Hmga2, Hnrnpa1, Hnrnpf, Hpn, Hprt1, Hrg, Hspa5, Hspbap1,
Hspe1, Idh3g, Ikzf5, Immt, Inhbe, Isg20l1, Isyna1, Itgav, Kcna2, Kctd1, Khk, Kiaa1191, Kmo, Lamp1, Ldhal1, Ldhb, Lman1, LOC103690178, LOC120102456, LOC685548, Lrrfip1, Lypla1, Macrod1, Mcrip2, Me1,
Med1, Mgat3, Mgll, Mgst1, Mif, Mmp2, Mob4, Mpst, Mrpl16, Mrpl21, Mrpl28, Mrpl30, Mrpl42, Mrpl53, Mrps12, Mrps16, Mrps35, Msmo1, Mtarc2, Myo9b, Nat8f3, Ndfip1, Ndrg1, Ndufa10l1, Ndufb5,
Ndufv2, Nedd4l, Nlgn2, Nptxr, Ntmt1, Nupr1, Odc1, Oplah, Papss1, Park7, Pcca, Pck1, Pcsk7, Pebp1, Pecr, Pef1, Pgam1, Pgk1, Plat, Pld2, Plpp3, Pmvk, Pnrc1, Popdc2, Ppcs,
Ppfia4, Ppp1cb, Ppp2cb, Ppp4r3a, Prdx1, Prodh1, Prps1, Psma2, Psma5, Psma6, Psmd4, Psmd6, Ptgr2, Ptpn11, Ptprj, Puf60, Pxmp2, Pxmp4, Rab17, Rab5a, Rab5if, Raly, Ran, Ranbp1, Rbbp7,
Ren, Retsat, Rexo4, RGD1565157, Rida, Rnasek, Rnaset2, Rnf10, Rnf128, Rnls, Rnpc3, Rpl10, Rpl10a, Rpl12, Rpl23, Rpl29, Rpl32, Rpl35a, Rps11, Rps15, Rps17, Rps19, Rps20, Rps3a, Rps5,
Rps6, Rps8, Rpsa, Sat2, Scd2, Scn4a, Sdcbp, Selenbp1, Selenop, Serp1, Sert1, Slc15a1, Slc17a5, Slc22a12, Slc25a33, Slc25a45, Slc38a3, Slc6a18, Slco1a1, Slco1a8, Smagp, Sms, Snx2, Snx5, Spp1,
Sptbn1, Src, Srsf5, Ssr2, St3gal6, Stard10, Stat3, Sult1a1, Dst, Tacr1, Tbca, Tcp1, Tfrc, Thnsl2, Tm9sf2, Tmbim6, Tmem11, Tmem150a, Tmem205, Tnfrsf12a, Tns1, Tpm4, Tsc22d1, Tsc22d3, Tubb4b,
Txn1, Ube2b, Ubqln1, Ugdh, UGT1A6, Upb1, Uso1, Usp2, Vps51, Wdfy1, Wdr1, Wfdc2, Ybx1, Zfand6, Zfp638

Down-regulated or lower (284):
Cnpy3, Slc7a7, Cisd3, Jtb, Tpcn1, Dram2, Anp32a, Fbxo9, Vkorc1, Igfbp5, Mcee, Prlr, Osgin1, Ptcd3, Itpa, Kank1, Lamtor1, Atp5mc2, Slc35b3, Sypl1, Calm2, Galnt11, Cltrn, Timm8a1, LOC302085,
Cggbp1, Cxcl12, Spon1, Plcg1, Auh, Eif4g2, Akr1a1, Vps29, Psma4, Rnpep, Lgals8, Ldha, Ddc, Ckap5, Spp2, Cnot10, Tgm2, Crocc, Podxl, Mecom, Cd74, Msl2, Pah, Sdhb, Tff3,
Bri3, Man1c1, Mrps33, Ndufa5, Hspa8, Umod, Ucp1, Fbp1, Psat1, Cdo1, Mrps23, Txndc15, Fbh1, Slc38a2, Xpo7, Akr1b1, Marchf6, Necap1, Psme1, Dync1i2, Usp33, Cdipt, Grhpr, Psmd2, Degs1,
Apcs, Dio1, Tmem50a, Rnps1, Rack1, Pllp, Prph, S100a4, Sumo3, Echdc1, Zfp36l1, Pttg1ip, Nedd4, Armc10, Arid2, Acy1, Bend5, Mrpl15, Slc22a2, Ccl6, Mrfap1, Ypel3, G0s2, Ethe1, Selenof,
Gclc, Lrp2, Rbp1, Cmpk1, Fuca1, Calm3, Psme2, Maf1, Cdh1, Pyroxd2, Tmem204, Nudt7, Gucy1b2, Dusp3, Shisa5, Abhd14a, Tob2, Anapc4, Osbpl9, Nisch, Cd63, Septin4, Rpl6, Thada, Hnrnpm,
RGD1564906, Trappc2, Lrpprc, Tspan12, LOC100910973, Cotl1, Egln1, Exosc4, Slc22a1, Myh9, Rpl39, RT1-Da, Pgcka1, Iah1, Pcolce, RGD1565889, Arl2bp, Tpt1, Slc25a30, Pacc1, Flna, Kat2b, Plac8, G3bp2, Atp6ap2,
Tmlhe, Gabarap, Sostdc1, Cndp1, Mavs, Tmem14c, Wbp2, Camk2n1, Xylb, Atp5mc3, Acadl, Furin, Ppfibp1, Ctsh, PTHR1, Ndel1, Ostf1, Cfl1, Cxxc5, Cltc, Marcks, Tln1, Dgkg, Dcakd, Rap1gap,
Dpp7, Ankib1, Ankrd46, Dcn, Nr0b2, Tspan3, Stmp1, Sparc, Ccdc126, Krt7, Fabp4, Srrm2, Guk1, Ca3, Ccn2, Atrnl1, Acaa2, Churc1, Clp1, Zfp36, Zfp219, Fam76a, Pnrc2, Hnrnpk, Dpp4,
C1qbp, Fbln5, Nr2f2, Aspa, Wdr13, Slc22a18, Cycs, Psph, Itm2c, Ndufb11, Atp1b1, Sf3b2, Tmem223, Pts, Txnip, Plau, Wls, Skap2, RGD1561181, Urod, Kgd4, Pbld1, Folr1, Lrpap1, Nap1l4,
Lsm14a, Use1, Rere, Serping1, Dao, Ankrd10, Apoe, Zfp644, Cidea, Col4a5, Ccz1, Map4k3, Col4a1, Nek7, Gatm, Hao2, Nsa2, Smad5, Aif1, Ibsp, Ezr, Mat2b, Exosc5, Nid2, Gp2,
Fhl2, Ip6k1, Dek, LOC682217, Man2c1, Coa5, Ces1c, Cox14, Rhoc, Ndufb8, Ehd1, G6pc1, Cela1, Snrnp27, Ammecr1l, Cdkn2c, Igsf11, Pon2, Ltbp4, Ap2m1, Fmo1, Btg2, Ctsl, Nit2, Abca2,
Crtap, Mpc1, Smpd1, Ppp1r1a, Id3, Sfrp2, Nrep, Eif2s1, Enpep

Gene set: Phenacemide-400 mg/kg in CMC-Rat-Kidney-5d
